Organism: Homo sapiens
Source: LncRNA2Target, expression changes after lncRNA knockdown or overexpression

Genes that go up (556):
A2ML1, ABAT, ABCA12, ABCG1, ABLIM1, ABLIM3, ACKR3, ADAMTSL4, ADAP1, ADAP2, ADGRE2, ADGRF1, ADGRF4, ADGRL2, ADIRF, ADRB2, ADSS1, ADTRP, AIF1L, AKR1B10, AKR1C2, AKR1C3, ALDH1A3, ALOX12B, ALOX15B,
AMOT, ANKFN1, ANKRD22, ANKRD30BL, ANKRD35, ANKRD36BP2, ANXA9, AOC2, APOBEC3G, APOD, APOL3, AQP9, ARHGEF37, ARHGEF4, ARSI, ASPRV1, ASS1, ATP10B, ATP12A, ATP2C2, ATP6V1C2, AVPI1, BBLN, BBOX1, BCAM,
BICDL2, BID, BLNK, BMP6, BNIPL, BPIFC, BST2, C3, C5orf46, C6orf52, CA12, CALB2, CALML3, CALML5, CAPN12, CAPNS2, CARD18, CCDST, CCL20, CCNA1, CCNE1, CCNYL1, CDA, CDH16, CDHR1,
CDKN2B, CDSN, CEACAM1, CEACAM6, CEBPA, CEMIP, CENATAC, CERS3, CERS4, CES2, CLCA2, CLCA4, CLCF1, CLDN1, CLDN4, CLDN7, CLIC3, CNFN, CNKSR3, COL1A1, COL5A1, COX7A1, COXFA4L3, CRABP2, CRACDL,
CRCT1, CREG1, CRISPLD2, CRNN, CRTAM, CRYAB, CRYBG2, CST6, CSTA, CTSH, CWH43, CXCL14, CXXC5, CYB5A, CYP1A1, CYP1B1, CYP24A1, CYP4A11, CYP4F22, CYSRT1, DDAH2, DEFB1, DEGS2, DGAT2, DHRS9,
DIRAS3, DLX5, DMKN, DNASE1L3, DNM1, DNMT3B, DRAM1, DSC1, DSC2, DSG1, DSG3, DTX4, DUOX1, DUOXA1, DUSP1, EAF1, EEF1AKMT1, EGR3, ELL3, ELOVL4, ELOVL7, EML1, ENTPD3, EPB41L3, EPHA4,
EPHX3, EPPK1, EPS8L1, EREG, ERP27, EVPL, F12, FA2H, FABP4, FABP7, FADS3, FAM110C, FAM241A, FAM8A1, FAP, FGFBP3, FGFR3, FHOD3, FLG, FLG2, FOLR3, FOXC1, FRAS1, FSIP1, FUT3,
FXYD3, GABRE, GAL, GALNS, GAREM1, GBP1, GBP6, GCH1, GDA, GDPD3, GFOD1, GGT6, GJB2, GJB6, GLIPR2, GLTP, GPATCH11, GPNMB, GPR15LG, GPRC5A, GPX2, GPX3, GRHL1, GRHL3, GSDMB,
GUCY1A1, GUCY1B1, GUSBP5, H19, H2BC5, HAL, HES1, HES5, HEY1, HLA-DPA1, HMCN1, HMOX1, HNRNPAB, HOMER2, HOPX, HPGD, HR, HS3ST3A1, HS6ST2, HSD11B2, HSD17B2, HSPA4L, HSPB8, HYAL1, HYAL3,
ID1, ID3, IFI30, IFITM2, IGFBP2, IGFBP6, IGFL1, IGFL2, IL13RA2, IL1B, IL1R2, IL1RN, IL20, IL20RA, IL24, IL32, IL33, IL36G, IL36RN, IPPK, IRX3, IVL, IZUMO4, KANK4, KBTBD8,
KCNK7, KCNN4, KIF1C, KLF10, KLF5, KLHL18, KLK10, KLK11, KLK12, KLK13, KLK5, KLK6, KLK7, KLK8, KLK9, KRT1, KRT13, KRT16, KRT19, KRT23, KRT24, KRT4, KRT6B, KRT75, KRT77,
KRT78, KRT79, KRT80, KRTDAP, L1CAM, L3MBTL4, LCE2B, LCE3D, LCN2, LGALSL, LINC00520, LINC00592, LINC00911, LINC01094, LINC01133, LINC02551, LIPH, LMBRD2, LMO2, LOC100128993, LOC100130449, LOC100130476, LOC100506870, LOC100506922, LOC100507376,
LOC100653021, LOC283070, LOC440434, LOC728392, LOC728485, LORICRIN, LOXL2, LPAR6, LPXN, LRATD1, LURAP1L, LY6D, LY6G5B, LY6G6C, LY75, LYPD3, MAFB, MAL2, MANSC1, MAP2, MAP7D2, MATN2, MCTP1, ME1, MEG9,
METRNL, METTL1, MFSD6, MISFA, MLLT11, MMD, MMP1, MMP10, MMP28, MMP3, MMP9, MPZ, MPZL2, MRPS21, MTURN, MUC1, MUC15, MUCL1, MXD1, MYL5, MYLIP, MYO5B, MYRFL, NCCRP1, NCF2,
NCKAP5, NCOA7, NDRG1, NEBL, NECTIN4, NEFH, NEFL, NEFM, NID2, NIPAL4, NLRP10, NMU, NOD2, NOTCH3, NPDC1, NPNT, NRARP, NSG1, OLFML2A, OSR1, OVOL1, P2RY2, P3H4, PABPC1L, PCSK5,
PDE9A, PGBD5, PGLYRP4, PHACTR3, PHOSPHO2, PHYHIP, PI3, PIK3C2B, PIR, PITPNM3, PKIB, PLA2G3, PLA2G4A, PLA2G4F, PLAAT4, PLBD1, PLXDC2, PODXL, POU2F3, PPARD, PPFIBP2, PPP2R2C, PRB1, PRR34-AS1, PRR9,
PRRG4, PRRT3-AS1, PRSS27, PRSS3P2, PSMB10, PTGES, PTGS1, PTGS2, QPCT, RAB20, RAB25, RAB27B, RAET1E, RAPGEFL1, RASEF, RASSF10, RDH12, RGS17, RGS2, RHCG, RHOV, RNF182, RORA, RPP40, RRAD,
RUNDC3A, S100A12, S100A4, S100A8, S100A9, S100P, SACK1C, SBSN, SCAMP1-AS1, SCD5, SCEL, SCNN1B, SCNN1G, SCRG1, SEC14L2, SERPINB1, SERPINB13, SERPINB2, SERPINB3, SERPINB4, SERPINB9, SGPP2, SH3BGRL2, SH3PXD2A-AS1, SHISAL1,
SIPA1L2, SLC15A1, SLC16A14, SLC22A23, SLC22A3, SLC23A1, SLC27A2, SLC28A3, SLC2A1, SLC39A2, SLC44A3, SLC6A14, SLCO2A1, SLPI, SMAD7, SMIM5, SMPDL3A, SNHG9, SORCS2, SOWAHC, SPINK5, SPINK6, SPOCK1, SPRR1A, SPRR1B,
SPRR2A, SPRR2C, SPRR2G, SPRR3, SPRR4, SPTLC3, SRPX2, STEAP4, SULT1A1, SULT1E1, SULT2B1, SVIP, SYNE4, TAC1, TACSTD2, TBATA, TCHH, TCN1, TCTA, TGFBI, TGM1, THBD, THBS3, THY1, TIAM1,
TIGD1, TIMCC, TIMP2, TIMP3, TINCR, TLCD2, TLR2, TMEM117, TMEM125, TMEM184A, TMEM45A, TMEM45B, TMEM63C, TMEM79, TMPRSS11E, TMPRSS13, TMPRSS4, TMTC1, TNFAIP2, TNFSF10, TNS1, TNS3, TP53I3, TPRG1, TRIM6,
TRIML2, TSPAN18, TST, TTC39A, TTC9, TUBAL3, TUBB2A, UCHL1, UPK1B, UQCC5, VGLL3, VHRT, VSIG10L, VSIR, WFDC12, WFDC2, WFDC21P, WFDC5, YPEL2, ZMIZ1, ZNF114, ZNF185, ZNF320, ZNF562, ZNF571,
ZNF662, ZNF667-AS1, ZNF677, ZNF750, ZNF75A, ZNF785

Genes that go down (314):
ANXA5, FAR2, ZNF280B, PLAC1, ARHGEF28, CADM1, MYEF2, PRTFDC1, ARF6, FLII, RNASE4, TUBGCP4, PRIM2BP, CABLES2, COL9A2, P2RX4, PTPA, TMEM200B, CCNDBP1, EIF2AK4, CENPI, VIM, TMEM200A, TPST1, TXNIP,
MAT2B, FN1, YIPF5, FAM114A1, SMTN, LARS2, DISP2, CIT, MSANTD4, AXL, CD99, CDK2AP2, ACTA2, LARP6, HMGA2, METTL27, AADAT, DNAAF2, HS3ST2, TYMS, AP1S1, BRCA2, PRSS12, KRABD1, MAD1L1,
PRSS23, ARRDC4, ATP2B4, ETV4, PECR, RBMS3, HCFC1R1, UROS, PLIN3, NCOR1, GNAI2, ENOX1, PLAC8, CYB5R4, TRAPPC1, MT1F, ECHDC3, NTM, TTC19, AVEN, RHOC, ACOT4, SLC10A2, RPL39L, CAVIN3,
RHBDD1, LCP1, INCENP, BMP4, PRKAG1, FAXC, GINM1, ZDHHC20, THOC6, PON3, FOSL1, CRIM1, GBE1, CLDN11, HIKESHI, GPX7, PLD5, LRRC34, COP1, DPYSL3, PHYH, GPC4, RAB22A, NFKB1, TGFBR2,
CHRNB1, FST, OSTF1, B4GALT6, ACTR2, PDAP1, LDLR, BIVM, HNRNPF, RAB3B, FSCN1, ZBTB41, INPP5A, NNT, ANO4, SCRN1, CAVIN1, NUDT7, SNCA, DZIP3, ABCA1, SOX11, HIBADH, PSMC3, F2R,
SLC8A1, ANXA6, POU2F2, NOS1, EIF5A, ENTPD6, KATNAL1, SPMIP4, THBS2, MRPL38, CCN1, ACTN4, BIN1, NTAQ1, PDIA4, CCDC71L, COL17A1, TXLNA, MAP3K7, LSS, DNAJC8, CTNNB1, CORO2A, S1PR1, MICAL2,
MED6, RHOA, NLRP9, ITM2A, MCM7, ADIPOR1, SAMD3, COL22A1, TMEM14A, LPIN1, DIS3L, GAS6, RPL3, C8orf88, USP11, ARPC1A, CCN2, DCBLD2, ESM1, SLC66A3, ELK3, NOG, ARMCX2, TAGLN, BST1,
TFDP1, ARHGAP29, CEP192, PRKRA, FJX1, POSTN, NCAPD2, PLPP2, BOD1, BBX, AMZ2P1, IQGAP1, ILF3-DT, THBS1, POLR1F, CFL2, PDE6D, VPS26C, BEX1, PLPBP, ADAMTS1, INSIG1, CNN3, GUCD1, MSN,
OSGEPL1, SRSF9, MARCHF4, PLEKHO1, BCAR3, APPL2, KIF2B, SELENOT, PPP1R2, MAP3K7CL, LPCAT3, ACTB, KRT15, FOXD1, TCEAL7, FERMT2, H1-0, ACLY, ARHGAP18, IMP3, SNORA64, MED18, KCTD20, SLC9D1, SELENON,
STMN3, EVA1A, G0S2, KIR2DL3, RGS20, IGF2BP3, SIMC1, GNPDA1, EMP3, DSG2, RBPJ, GET1, TMEM98, TAGLN2, SULF2, NTNG1, MSH6, FZD2, LMNA, BTBD2, THAP9-AS1, OSTC, CDKAL1, FAM117A, XYLT1,
DAB2, KLHL12, COPS7B, XRN2, CD9, LONRF1, APOBEC3C, PEX10, KDELR3, GLUD1, MAGI2-AS3, DOCK1, ZFAND4, CNOT9, FRMD5, IL10RB, FBXL7, DENND10P1, NPC2, TOMM22, TSPYL4, DUSP5, GEM, SLIT2, AP1S2,
FCRLB, SERPINE2, SOCS2, RFC2, HSP90AB1, WDFY2, AREL1, ZNF423, SWAP70, ARHGAP12, DGKA, CMBL, CCSAP, VEGFC, CRYZL2P, RGMB, YWHAH, LONRF3, SKA1, DNASE2, ZDHHC2, DNTTIP1, NRK, PEX2, RNF130,
ITCH, CTDSP2, HMG20A, SRPX, MIR31HG, RANBP1, BEX4, FZD10, ARF4, GCHFR, PLAU, ADO, POGK, SOX9

Experiment: ANCR experiment 12
